0317956-0000-3777
Homo sapiens, Harmonizome dataset CMAP Signatures of Differentially Expressed Genes for Small Molecules

Set type: small molecule perturbation
Association: gene-small molecule associations by differential expression of gene following small molecule perturbation
Measurement: gene expression by microarray

Increased expression (99):
- ABCC2 (ATP binding cassette subfamily C member 2)
- ACE (angiotensin I converting enzyme)
- AGPAT4 (1-acylglycerol-3-phosphate O-acyltransferase 4)
- APPBP2 (amyloid beta precursor protein binding protein 2)
- ATP10A (ATPase phospholipid transporting 10A (putative))
- BTF3P11 (basic transcription factor 3 pseudogene 11)
- C1S (complement C1s)
- CAPZB (capping actin protein of muscle Z-line subunit beta)
- CCNK (cyclin K)
- CCR2 (C-C motif chemokine receptor 2)
- CD200 (CD200 molecule)
- CD6 (CD6 molecule)
- CRYGC (crystallin gamma C)
- CXCL12 (C-X-C motif chemokine ligand 12)
- CYP2A6 (cytochrome P450 family 2 subfamily A member 6)
- CYTH4 (cytohesin 4)
- DNPEP (aspartyl aminopeptidase)
- DOCK10 (dedicator of cytokinesis 10)
- DOCK5 (dedicator of cytokinesis 5)
- DRD2 (dopamine receptor D2)
- DTNB (dystrobrevin beta)
- ELAC1 (elaC ribonuclease Z 1)
- ELAVL3 (ELAV like RNA binding protein 3)
- EXOSC2 (exosome component 2)
- FAM174B (family with sequence similarity 174 member B)
- FBXO24 (F-box protein 24)
- FCGR2C (Fc gamma receptor IIc (gene/pseudogene))
- FGF18 (fibroblast growth factor 18)
- FGF22 (fibroblast growth factor 22)
- FLT1 (fms related receptor tyrosine kinase 1)
- GRB7 (growth factor receptor bound protein 7)
- GRM7 (glutamate metabotropic receptor 7)
- GSN-AS1 (GSN antisense RNA 1)
- GTPBP1 (GTP binding protein 1)
- H3C1 (H3 clustered histone 1)
- HCN4 (hyperpolarization activated cyclic nucleotide gated potassium channel 4)
- HEYL (hes related family bHLH transcription factor with YRPW motif like)
- HNF4A (hepatocyte nuclear factor 4 alpha)
- HPSE2 (heparanase 2 (inactive))
- IBSP (integrin binding sialoprotein)
- IFITM1 (interferon induced transmembrane protein 1)
- IL32 (interleukin 32)
- IL36G (interleukin 36 gamma)
- KCNJ5 (potassium inwardly rectifying channel subfamily J member 5)
- KERA (keratocan)
- KIAA1549L (KIAA1549 like)
- KIR2DL1 (killer cell immunoglobulin like receptor, two Ig domains and long cytoplasmic tail 1)
- LLGL1 (LLGL scribble cell polarity complex component 1)
- LOC100294391
- LOC399491
- LPP (LIM domain containing preferred translocation partner in lipoma)
- MAN1C1 (mannosidase alpha class 1C member 1)
- MCF2L (MCF.2 cell line derived transforming sequence like)
- MEOX2 (mesenchyme homeobox 2)
- MMP13 (matrix metallopeptidase 13)
- MT3 (metallothionein 3)
- MYO15A (myosin XVA)
- NPRL2 (NPR2 like, GATOR1 complex subunit)
- NPTX1 (neuronal pentraxin 1)
- NPY6RP (neuropeptide Y receptor Y6, pseudogene)
- NTRK1 (neurotrophic receptor tyrosine kinase 1)
- PAOX (polyamine oxidase)
- PCDHB1 (protocadherin beta 1)
- PDE10A (phosphodiesterase 10A)
- PDLIM3 (PDZ and LIM domain 3)
- PRDM1 (PR/SET domain 1)
- PRM1 (protamine 1)
- PSORS1C1 (psoriasis susceptibility 1 candidate 1)
- PTPN21 (protein tyrosine phosphatase non-receptor type 21)
- RDH5 (retinol dehydrogenase 5)
- RNF208 (ring finger protein 208)
- RPL7 (ribosomal protein L7)
- RPS4Y1 (ribosomal protein S4 Y-linked 1)
- RUNDC3A (RUN domain containing 3A)
- SELL (selectin L)
- SEMA5A (semaphorin 5A)
- SERHL2 (serine hydrolase like 2)
- SLC14A1 (solute carrier family 14 member 1 (Kidd blood group))
- SLC2A11 (solute carrier family 2 member 11)
- SLC6A20 (solute carrier family 6 member 20)
- SMR3A (submaxillary gland androgen regulated protein 3A)
- SNCA (synuclein alpha)
- SND1-IT1 (SND1 intronic transcript 1)
- SP110 (SP110 nuclear body protein)
- ST6GAL1 (ST6 beta-galactoside alpha-2,6-sialyltransferase 1)
- ST8SIA4 (ST8 alpha-N-acetyl-neuraminide alpha-2,8-sialyltransferase 4)
- STK24 (serine/threonine kinase 24)
- TEF (TEF transcription factor, PAR bZIP family member)
- TEX14 (testis expressed 14, intercellular bridge forming factor)
- TM4SF5 (transmembrane 4 L six family member 5)
- TMT1A (thiol methyltransferase 1A)
- TNFRSF13B (TNF receptor superfamily member 13B)
- TPM3 (tropomyosin 3)
- TRA2A (transformer 2 alpha homolog)
- TTN (titin)
- TUBB1 (tubulin beta 1 class VI)
- UTP14A (UTP14A small subunit processome component)
- VAC14 (VAC14 component of PIKFYVE complex)
- VHL (von Hippel-Lindau tumor suppressor)

Decreased expression (98):
- ABL2 (ABL proto-oncogene 2, non-receptor tyrosine kinase)
- ACSS3 (acyl-CoA synthetase short chain family member 3)
- ADAM23 (ADAM metallopeptidase domain 23)
- AKAP5 (A-kinase anchoring protein 5)
- ANXA10 (annexin A10)
- AOC2 (amine oxidase copper containing 2)
- APBB1 (amyloid beta precursor protein binding family B member 1)
- ARHGEF1 (Rho guanine nucleotide exchange factor 1)
- ARMCX2 (armadillo repeat containing X-linked 2)
- ASPSCR1 (ASPSCR1 tether for SLC2A4, UBX domain containing)
- ATP8B2 (ATPase phospholipid transporting 8B2)
- B9D2 (B9 domain containing 2)
- BIRC7 (baculoviral IAP repeat containing 7)
- C1orf21 (chromosome 1 open reading frame 21)
- C5 (complement C5)
- CAMK4 (calcium/calmodulin dependent protein kinase IV)
- CAMKMT (calmodulin-lysine N-methyltransferase)
- CCDC134 (coiled-coil domain containing 134)
- CDK20 (cyclin dependent kinase 20)
- CDKL3 (cyclin dependent kinase like 3)
- CGREF1 (cell growth regulator with EF-hand domain 1)
- CLIC3 (CLIC family member 3)
- CYB5R2 (cytochrome b5 reductase 2)
- CYP39A1 (cytochrome P450 family 39 subfamily A member 1)
- DCAF13 (DDB1 and CUL4 associated factor 13)
- DEPTOR (DEP domain containing MTOR interacting protein)
- DHRS9 (dehydrogenase/reductase 9)
- DNAH7 (dynein axonemal heavy chain 7)
- DRC8 (dynein regulatory complex subunit 8)
- FAAP24 (FA core complex associated protein 24)
- FBRS (fibrosin)
- FGL1 (fibrinogen like 1)
- GCNT2 (glucosaminyl (N-acetyl) transferase 2 (I blood group))
- GCNT3 (glucosaminyl (N-acetyl) transferase 3, mucin type)
- GK3 (glycerol kinase 3)
- H2AC16 (H2A clustered histone 16)
- H2AC4 (H2A clustered histone 4)
- HDAC7 (histone deacetylase 7)
- HROB (homologous recombination factor with OB-fold)
- IFT70A (intraflagellar transport 70A)
- IL22 (interleukin 22)
- IL7 (interleukin 7)
- INO80D (INO80 complex subunit D)
- KCNJ2 (potassium inwardly rectifying channel subfamily J member 2)
- KPTN (kaptin, actin binding protein)
- KRT4 (keratin 4)
- KRT86 (keratin 86)
- LIMD2 (LIM domain containing 2)
- LMTK2 (lemur tail kinase 2)
- LRRC37A4P (leucine rich repeat containing 37 member A4, pseudogene)
- LSM14B (LSM family member 14B)
- MOCS3 (molybdenum cofactor synthesis 3)
- MRM1 (mitochondrial rRNA methyltransferase 1)
- MRPS18C (mitochondrial ribosomal protein S18C)
- MTA2 (metastasis associated 1 family member 2)
- MYLIP (myosin regulatory light chain interacting protein)
- NELL2 (neural EGFL like 2)
- NOL10 (nucleolar protein 10)
- NPM3 (nucleophosmin/nucleoplasmin 3)
- OPA3 (outer mitochondrial membrane lipid metabolism regulator OPA3)
- P2RY1 (purinergic receptor P2Y1)
- PAK3 (p21 (RAC1) activated kinase 3)
- PGP (phosphoglycolate phosphatase)
- PIN1P1 (peptidylprolyl cis/trans isomerase, NIMA-interacting 1 pseudogene 1)
- PLPPR4 (phospholipid phosphatase related 4)
- PODXL2 (podocalyxin like 2)
- PRELID3A (PRELI domain containing 3A)
- PRSS53 (serine protease 53)
- RANBP17 (RAN binding protein 17)
- RBMS3 (RNA binding motif single stranded interacting protein 3)
- RHOBTB2 (Rho related BTB domain containing 2)
- RHPN1-AS1 (RHPN1 antisense RNA 1)
- RIMS3 (regulating synaptic membrane exocytosis 3)
- RNF2 (ring finger protein 2)
- RNF43 (ring finger protein 43)
- ROGDI (rogdi atypical leucine zipper)
- S100A3 (S100 calcium binding protein A3)
- SLC4A3 (solute carrier family 4 member 3)
- SLC6A9 (solute carrier family 6 member 9)
- SNAPC2 (small nuclear RNA activating complex polypeptide 2)
- TBX19 (T-box transcription factor 19)
- THRB (thyroid hormone receptor beta)
- TMEM183A (transmembrane protein 183A)
- TMEM209 (transmembrane protein 209)
- TOM1 (target of myb1 membrane trafficking protein)
- TRAF4 (TNF receptor associated factor 4)
- TSC22D4 (TSC22 domain family member 4)
- TSPAN32 (tetraspanin 32)
- TUBA4B (tubulin alpha 4b)
- UNC119 (unc-119 lipid binding chaperone)
- WT1-AS (WT1 antisense RNA)
- YIF1B (Yip1 interacting factor homolog B, membrane trafficking protein)
- ZBTB6 (zinc finger and BTB domain containing 6)
- ZNF205 (zinc finger protein 205)
- ZNF214 (zinc finger protein 214)
- ZNF37BP (zinc finger protein 37B, pseudogene)
- ZNF480 (zinc finger protein 480)
- ZNF767P (zinc finger family member 767, pseudogene)
